Organism: Homo sapiens
Source: Enrichr library Gene Perturbations from GEO
Set type: genes differentially expressed after knockdown, knockout, mutation or overexpression of the named gene
Resource: http://www.ncbi.nlm.nih.gov/geo/

Up-regulated or higher (286):
LOC283070, ARID1A, PTGES3, ITGAX, FAT1, ID2, GCC1, PIR, FOXJ2, RBM14, ZC3HAV1, SASH1, KLHL18, PRRT3, COL5A1, DRAM1, GMFB, RHOA, CNBP, CD164, DBNDD1, UHMK1, SRF, ADAP2, TMEM123,
NHLRC3, NOP58, IFITM2, PIGR, GOLGA8B, FLNB, IL18, UBQLN1, ECHS1, SURF6, MT1E, HSF5, FAM162A, CD69, ZNF721, GABARAPL2, SGSM2, TNPO2, CHD9, LTB, SUSD6, MYH9, SNORA73B, SYNCRIP, CNTNAP1,
MRPS2, VPREB3, SNX10, MSMO1, FAM234A, FCGBP, MRM2, MT1F, IL12A, COQ2, RERE, SF3B6, CAMP, ERMP1, ARID3A, BCOR, KATNIP, VWCE, BNIP3L, KLF13, TSC1, SEC24D, CDK6, H3-3B, DEK,
MTMR4, PIK3CD, TUG1, UBR4, CMPK1, TICAM1, SPEN, GATAD2A, MYL12A, NACA4P, YWHAG, PCCA, MTMR9, IZUMO4, ZNF876P, AMOT, ZNF484, DHX33, MACF1, NOLC1, LINC01018, LAMTOR2, RNF135, IL4I1, CRYZ,
PPT1, GALC, NDUFAF4, CLIC6, PLAAT4, INPP5D, RAI1, TNFRSF13B, RXRA, RTRAF, EBLN2, LIN54, CBLL1, ISOC1, FUT4, SLC30A1, TCP1, PHF19, TNF, MLEC, CD44, RAN, ZNF318, BRI3BP, DDX46,
PLAGL2, MED29, TRRAP, PLSCR3, SH3PXD2A, TMEM267, P2RY11, HIVEP3, F12, NAPB, RNASEH2B, ABCC4, ATP5MC1, BMF, SNORA24, COX20, STX6, CDC7, UBP1, NARS1, STX4, RBM47, IFITM3, CHD7, HEXA,
TM9SF3, SLC52A2, CD27-AS1, B3GALNT1, OBI1, HECTD4, HMBOX1, OSTC, CHCHD10, CXCR3, RPL6, INIP, PSME3, EP400, ADPGK, XPO1, PCNT, SCRIB, CFLAR, NOTCH1, POLR2A, CCDC51, TCL1A, CRLS1, SLC38A2,
SLC27A5, PGK1, AKAP13, H2BC12, IRAK1, JMJD8, ANKRD12, ABRACL, SMG1, SLC12A9, TOMM40, MMP7, TUBGCP5, CHAMP1, ITPR3, PAK2, RGCC, NCOA6, GLIPR2, DUSP5, PKIA, SLC25A22, HCFC1, TMEM119, RPL9,
AFF4, CTSZ, PAICS, ZC3H12C, KCTD3, RPL36, AIRE, NETO2, KIF21B, TGFBR3, CCL22, PTAR1, FANCE, DDX18, TNS3, CD79B, EIF2S1, ASB8, HK2, SLC12A8, TAPBP, GATD3, ZBTB20, HEG1, FHOD1,
MT1X, CCND2, RPL23AP64, STX16, TRIP12, PHACTR4, PI4K2B, RC3H2, MAPKAPK3, DCPH1, PPRC1, WARS1, HERC2, PLAAT2, NCBP2, AGMAT, SARAF, ASTE1, ZCCHC14, HK1, TNIP1, AP5M1, ANKFY1, VKORC1, BRD2,
WDR4, ZFP36L1, NAGPA, SMG5, HNRNPA1P33, MOB1B, YY1, FRMD8, GRN, SLC25A15, FCER2, CD83, RMC1, SIGLEC10, BTAF1, PDE4C, SUMF2, CHST15, ARK2N, HELZ2, MCM8, ZFHX3, FTH1P3, TRAM2, SRC,
ADPRS, SNHG9, LTA, CLDND2, LEMD2, SLC9A1, PTPRK, LACTB2, RAB8A, DYNLT1, LUC7L3

Down-regulated or lower (314):
ACAD9, ACADVL, ACBD3, ACYP2, ADAM19, ADM, AKR1B1, ALDOA, AMFR, ANG, ANKRD22, ANXA1, ANXA11, ANXA5, AP2A1, APOBEC3B, ARF2P, ARHGAP15, ARL2, ARL2BP, ARLN, ARPC4, ARRDC3, ASB9, ATG16L1,
ATP4A, ATP6V1B2, BAIAP2L1, BANP, BBX, BCL3, BECN1, BFAR, BHLHE40, BSG, BTBD2, C1orf35, C9orf85, CACYBP, CALML4, CAND1, CAPRIN1, CASP1, CAV1, CAVIN1, CBLB, CBX5, CCDC28A, CCNA2, CCNI2,
CCNY, CCR2, CD226, CD82, CDCA7, CDKAL1, CENPV, CERT1, CFDP1, CHMP1A, CIBAR1, CITED2, CKAP2L, CLCC1, CLINT1, CLPTM1, CMPK2, CMSS1, CMTR1, CNIH4, CNST, COA6, COG6, COPB2, CRYBG1,
CSPP1, CTDSPL2, CTTN, CXCL10, CXCL8, DAZAP2, DCAF15, DCP2, DENND2D, DHRS3, DHRS7B, DIAPH1, DNM1L, DSCC1, DSG2, DTX3L, DUSP2, ECSIT, EDN1, EGR1, ELF1, EMC1, EZR, FAM89B, FBXO21,
FKBP1A, FLOT1, FNIP1, G3BP2, GALM, GAPVD1, GBP4, GINS2, GLCCI1, GM2A, GMPPA, GNA12, GNG11, GPER1, GPKOW, GPX7, GRB2, GRINA, GZMH, H1-10, HAX1, HEBP2, HELLS, HINT3, HLA-DOA,
HLA-DOB, HLA-DPB1, HLA-E, HLTF, HNRNPA1, HNRNPA3, HNRNPKP3, HOOK1, HOXB7, HSD17B14, IFI27L1, IFI44L, IFIT1, IFT81, IL32, INO80E, IRF7, IRX1, ITPRIPL2, JAK1, KAT2B, KCTD20, KEAP1, KIF20A, KIF26B,
KYNU, LAMP2, LAPTM4A, LAX1, LDAF1, LEPROT, LGALS1, LIG1, LIPH, LRFN3, LRRC26, LSM11, LSP1, MAGEF1, MAPK13, MAPKAPK2, MBTPS2, MCM2, MDFIC, MEF2C, MIEF1, MINDY3, MKLN1, MMUT, MNS1,
MPLKIP, MRPL45, MRPL47, MRPS34, MTA3, MXD4, NANS, NAP1L1, NDRG4, NECAB1, NIBAN1, NIPA2, NKG7, NMT1, NUDT18, OIP5, OPTN, OSTM1, PALS1, PCYOX1, PECR, PFKFB4, PGM3, PIGC, PIGO,
PIK3CG, PLP2, PLSCR1, PLXDC2, PNOC, POGLUT1, PPDPF, PPP1R11, PPP1R15A, PPP1R35, PRKAR1A, PRNP, PRODH2, PSIP1, PTAFR, PTGES3L-AARSD1, PTGR1, PTOV1, PTPN4, QPRT, RAB38, RABAC1, RACGAP1, RADX, RALA,
RELA, RFWD3, RFXAP, RGS1, RIMS3, RNF144A, RPL13, RPS24, RRAGA, RRAGD, RRAS, RYBP, S100A6, S1PR4, SDC1, SDF2, SDHA, SDSL, SEC22B, SELENOM, SEMA4F, SEMA7A, SERTAD2, SH2B2, SH3GLB1,
SLC10A3, SLC26A6, SLC35B1, SLC4A5, SLC66A3, SLFN5, SMARCC1, SNF8, SNORA12, SPIN1, SPRING1, SPRYD7, SRFBP1, SRI, ST6GAL1, STIP1, STK11, SUB1, TAF6, TBC1D22A, TENT2, TESC, TIMD4, TIMMDC1, TIPE1,
TK1, TLCD5, TMBIM1, TMEM101, TMEM140, TMEM59, TMX4, TOB1, TOP2A, TOX2, TPRG1, TRIM25, TRIM38, TRIT1, TTC9C, TUBA1B, TXNDC11, TXNDC15, UBE2N, UNC13C, USP22, USP3, VASH2, VASP, VCAM1,
VNN2, VOPP1, VPS51, VRK3, WDR48, YPEL3, YWHAE, ZBP1, ZDHHC13, ZNF148, ZNF32, ZNF473, ZNF524, ZYX

Gene list: BCL3 KD human GSE50588 sample 2811
Study: GSE50588
